Macrophage Negatively-Charged Membrane Phospholipids GSE115489 2
Mus musculus, Enrichr library RNAseq Automatic GEO Signatures Mouse

Study: GSE115489
Set type: genes differentially expressed between conditions of a GEO RNA-seq study

Up-regulated or higher (250):
Abtb2 Acod1 Acp2 Aff4 AI607873 Areg Arf2 Arhgap23 Arid5a Arl5b Azin1 B3gnt2 Batf Bcl2l11 Bcl3 Bcl6 Bcor Bend3 Btg1 Btg2 C5ar1 Cacfd1 Calhm6 Casp4 Ccl2
Ccl3 Ccl4 Ccng2 Ccnl1 Ccrl2 Cd274 Cd40 Cd80 Cdc42ep2 Cemip2 Cflar Chic2 Cish Clec4e Cln5 Coq10b Cpeb4 Crem Csf1 Csf2 Csf3 Csrnp1 Cxcl1 Cxcl2 Dcbld2
Ddhd1 Dram1 Dsel Dtx2 Dusp16 Dusp2 Dusp5 Egr1 Egr3 Ehd1 Eif5 Ell2 Ets2 Exoc3l4 F10 Fas Fbxo30 Fnip2 Fosl2 Foxn2 Fth1 Gadd45a Gadd45b Gadd45g Gbp5
Gch1 Gdpd1 Gk Glp2r Gm13767 Gm14869 Gpr132 Gsap Hcar2 Hilpda Hivep2 Hk2 Hlx Homer1 Hoxc4 Icam1 Icosl Ier3 Ifrd1 Ikbke Il10 Il1a Il1b Il1rn Il23a
Il6 Irak2 Irak3 Irf1 Irs2 Itga5 Itpkb Itpkc Jun Junb Kcnj2 Kdm6b Lacc1 Larp4b Lats1 Lcp2 Lilrb4a Lilrb4b Litaf Maff Map2k3 Map3k8 Mapk6 Mapkapk2 Marcks
Marcksl1 Mmp14 Mt2 Nabp1 Ndel1 Nfe2l2 Nfil3 Nfkb1 Nfkb2 Nfkbia Nfkbib Nfkbid Nfkbie Nfkbiz Nlrp3 Nod1 Nod2 Nr4a1 Nr4a3 Nrip1 Nt5dc3 Nup98 Olr1 Opa3 Optn
Id3 Osm P2ry2 Pde4b Peli3 Phldb1 Pik3r5 Pim1 Plekho2 Plet1 Plk2 Pnrc1 Pogk Ppp1r10 Ppp1r15a Pprc1 Prkab2 Psd Ptafr Ptger4 Ptges Ptgs2 Ptp4a1 Ptpn12 Ptpn23
Pvr Rab20 Rabgef1 Rasgef1b Rbpj-ps3 Rel Rela Relb Rffl Rhbdf2 Zfp36 Rnf149 Rrad Sash1 Sbno2 Sdc4 Sec24a Sele Senp5 Serpine1 Sh2b2 Skil Slc11a2 Slc15a3 Slc16a10
Slc20a1 Slc25a25 Slc2a6 Slc38a2 Slc4a7 Slc7a11 Slfn10 Slfn2 Snx18 Snx20 Socs3 Sod2 Sowahc Sphk1 Spty2d1 Stk40 Stx11 Tank Tasl2 Tbc1d2b Tgif1 Tgm2 Thbs1 Tiparp Tle3
Tlr2 Tnf Tnfaip2 Tnfaip3 Tnfsf9 Tnip1 Traf1 Treh Trex1 Trib1 Trim13 Ube2f Ubr5 Ugcg Urb1 Usp2 Usp36 Vmp1 Zc3h12a Zc3h12c Zfp263 Zfp516 Zfp719 Zfp800 Zswim4

Down-regulated or lower (250):
Tsku, Vmac, Hes6, Mrpl18, Vsir, Pigc, Calhm2, Phf11b, Iglc2, Otud1, Vgll4, Nfe2, Snn, Srpx2, Iglv1, Zfp759, Ccdc32, Mettl21a, Tifab, Sash3, Ccnq, Tmem101, Ralbp1, Mzb1, Mtif3,
Polr3gl, Kctd12b, Bag4, Asb8, Zfp553, Stard8, Gatd1, Ankrd37, Gna11, Zfp526, Ccdc166, Oxld1, Iglc1, Fbxo25, Mavs, Chst12, Pofut4, 9930111J21Rik2, Mrpl40, Gtf3c3, Cdc23, Tnfaip8l2, Zfp60, Btla, Sesn1,
Fut7, Ankmy2, Nat2, AI837181, Thap11, Commd5, Zbtb45, Mob3a, Pwwp4a, Smpd1, Riox1, Cdca7l, Pgap4, Slc60a2b, Ing4, Rnase6, Zdhhc7, Chpf2, Ppdpf, Guf1, Dipk1a, Dbt, Zfp606, Plpp6, Itpripl1,
Zbtb32, Mcm6, Msh2, Ssna1, Marchf1, S1pr5, Xtbd1, Zfp108, Srpk3, B3galt4, Tspan32, Zfp386, Orai3, Ccdc69, Arpc5l, Zfp128, Fbxo21, Mat2b, Cbx2, 9930111J21Rik1, AI597479, Cnot8, Coa4, Tm2d3, Keap1,
Tnfrsf13b, Iigp1c, Cracr2b, Rgs14, Unc119, Mpv17, Zfp235, Tmt1a, Trim47, Maf1, Tent5a, Zbtb14, Pdik1l, Bloc1s5, Tpm1, Zkscan8, H2bc21, Mid1ip1, Tns4, Zfp763, Lztr1, Mcat, Zfp85, Rnf122, Emilin1,
Tmem18, Zfp637, Get1, Rcan3, Ankrd16, Pomk, Tor4a, Ttc34, Tmem129, Nkiras2, Pex11b, Cpt2, Mis18a, 5730409E04Rik, Mxd4, Tyw2, Wdr5b, Pycr2, Txnip, S1pr1, Gm10384, Zfp141, Trim32, Zfp324, Diras2,
Pdcd4, Plekho1, Atmin, Zfp157, Bbs12, Ccdc28b, AI987944, Dusp6, Tmem229b, Cbx8, Lysmd4, Il16, AI429214, Lpar5, Trim21, Tmem37, Socs6, Rab19, Tprn, Dguok, Zfp1006, Nudt16, Haghl, Pms2, Sgpp1,
Faap20, Zfp472, Casp2, Klhl42, Mrpl44, C130050O18Rik, Zfyve21, Snx21, Gtf3a, Txndc15, Rab29, Prps2, Hyal2, Fbxo8, Sertad3, Ttc5, Ranbp6, Usf1, Fbh1, Ngrn, Etaa1, 1700066M21Rik, Chst14, Pik3c3, Zrsr2-ps1,
Zik1, Wdr3, Mterf4, Zfp322a, Hhex, Dusp22, Zfp41, Srpx, Gm12258, Srek1ip1, Zfp810, Zkscan4, Sh3bp5l, Kctd2, Pars2, Dph7, AI467606, Ift70a1, Ankrd46, Arl11, Ift70b, Cops7b, Thtpa, Zfp87, Fam78a,
Tmem9, Zfp770, Uqcc3, Gm5431, Msl3l2, Zfp773, Ttc33, Zfp760, 9130008F23Rik, Cnpy2, Cirsr, Gnb5, Peg12, Exoc8, Tusc2, Zfp952, Coasy, NAT6, Zfp12, Slc61a1, Zbtb38, Mtrf1, Slc67a2, Selenbp1, Kcnk5
